Gene set: LJP006 A549 24H-A443654-0.12
Species: Homo sapiens
Database: Enrichr library LINCS L1000 Chem Pert
Set type: genes differentially expressed after treatment with a drug or compound
Resource: https://clue.io/

Up-regulated or higher (45):
GJA1, BCL11A, KRT17, PILRB, FOXJ3, WIPI2, TUFT1, GLUL, TLE4, EIF5A, GATA2, KRT14, GADD45B, CLCA2, ARAP2, PTCH1, SYBU, SCRIB, CHERP, SCGB2A2, KLK7, HECA, BCL2, HERC5, KLK5,
P4HTM, CPSF1, NELL2, LAMP1, SERPINB2, ZNF266, CLPTM1, KLK8, RBM6, HNRNPH1, PMAIP1, PARP6, PI3, AKAP8L, SLC6A8, KRT16, CA2, NFKB2, RGS5, SOX4

Down-regulated or lower (99):
WWTR1 AP2B1 ATP5PB RGS2 CCL2 TFPI2 LGALS1 GDF15 DLK1 SNAP25 TOX3 CIRBP ADGRG2 PFKM SRPX BAG2 LRRC17 GLIPR1 ASMTL IL1R1 CLU SEL1L3 DMAC2L PDGFRA RBKS
HACD1 DECR1 AKR1C3 CANT1 ANXA4 QSOX1 CAST S100A9 ATF5 DHRS2 CKLF COL3A1 COL1A2 MCFD2 ARL4C PTGDS SGCE CD52 NR2F1 GABBR2 CTSZ ABCA8 STAT1 ROBO1 ACOT13
IFT25 PLN CHI3L1 KRT19 CD24 IGFBP5 CXCL12 S100A6 GULP1 EIF5A SMARCA1 PHLDA1 LTBP1 NUDT4 SKAP2 FKBP14 DPYSL3 CAV1 SRGN DHCR24 ADH1B TMEM14B LYZ CFH UQCRC2
SLC16A4 GALNT1 IFITM3 REEP5 CTSC TFPI C6orf62 S100P CCN2 OLFML3 CXCL8 PAPSS2 RPS11 PTP4A1 TCTA PSIP1 B9D1 BASP1 ODC1 S100A8 COL6A3 FEZ1 ADI1 AGR2
